# Prestwick-1103-2978

Organism: Homo sapiens
Source: Harmonizome dataset CMAP Signatures of Differentially Expressed Genes for Small Molecules
Set type: small molecule perturbation
Association: gene-small molecule associations by differential expression of gene following small molecule perturbation
Measurement: gene expression by microarray

Increased expression (100):
MYH15, FOSL2, PDLIM2, SLC22A14, WDR62, RUNX1, CLIP2, ATP11A, RAB6A, RPL13P5, CASP10, ASPN, HYAL2, SLC16A4, MYBPH, RGS19, HCFC1R1, CPB1, VASP, LDLRAD4, TINF2, PLA2G2A, HEG1, TICAM1, KLHL20,
HTR1B, CDKL1, NUMA1, CCSER2, ZNF606, MIR22HG, ARMC9, SLC12A4, ANKRD26, SYNM, PBX2, CCDC9, DCAF15, TLN2, DSTYK, TTLL3, ARHGDIA, HROB, CXCL6, ALDH3A2, PTCRA, SURF1, WWC1, PDGFRL, SNAPC5,
CHRNA10, TXN, GSK3A, PTAFR, ZDHHC14, GALNT10, RGS14, PEX10, PTPN11, H3C8, PARP12, RRBP1, COL11A2, CRYGC, PGAM2, E2F4, ALPG, PLAGL2, STAG3L4, CNNM4, NOL10, SMYD2, PADI2, TMEM184C, NUP88,
PBXIP1, GPR153, UBR4, MRTFA, GSDMB, LDHC, HLA-DRB1, GSTA3, PPT2, FRS2, MAGEA5P, PYGB, RAC3, ACOT11, LSM4, ATP2A2, NEURL1, EXD3, XAB2, STAT5B, KCTD2, BCR, CYLD, ZFYVE9, APLP2

Decreased expression (97):
- FBXL7 (F-box and leucine rich repeat protein 7)
- LZTR1 (leucine zipper like post translational regulator 1)
- ZNF32 (zinc finger protein 32)
- H4C4 (H4 clustered histone 4)
- TAB1 (TGF-beta activated kinase 1 (MAP3K7) binding protein 1)
- RETN (resistin)
- COL15A1 (collagen type XV alpha 1 chain)
- GDPD3 (glycerophosphodiester phosphodiesterase domain containing 3)
- ADORA3 (adenosine A3 receptor)
- TRAF6 (TNF receptor associated factor 6)
- QSER1 (glutamine and serine rich 1)
- POMT1 (protein O-mannosyltransferase 1)
- KLHL26 (kelch like family member 26)
- PMP22 (peripheral myelin protein 22)
- MLYCD (malonyl-CoA decarboxylase)
- ST7L (suppression of tumorigenicity 7 like)
- PGPEP1 (pyroglutamyl-peptidase I)
- OR7E47P (olfactory receptor family 7 subfamily E member 47 pseudogene)
- NHERF1 (NHERF family PDZ scaffold protein 1)
- BAP1 (BRCA1 associated deubiquitinase 1)
- DNASE1L1 (deoxyribonuclease 1 like 1)
- MICOS10P1 (MICOS10 pseudogene 1)
- THEM6 (thioesterase superfamily member 6)
- SLC25A24 (solute carrier family 25 member 24)
- CORO7 (coronin 7)
- SMPD2 (sphingomyelin phosphodiesterase 2)
- ZNF215 (zinc finger protein 215)
- PPARG (peroxisome proliferator activated receptor gamma)
- PHKG2 (phosphorylase kinase catalytic subunit gamma 2)
- FHL3 (four and a half LIM domains 3)
- IMPDH1 (inosine monophosphate dehydrogenase 1)
- PHC1 (polyhomeotic homolog 1)
- UBE2O (ubiquitin conjugating enzyme E2 O)
- SLC25A23 (solute carrier family 25 member 23)
- STON1 (stonin 1)
- DEPDC5 (DEP domain containing 5, GATOR1 subcomplex subunit)
- MYBBP1A (MYB binding protein 1a)
- IDI2-AS1 (IDI2 antisense RNA 1)
- IFI30 (IFI30 lysosomal thiol reductase)
- MX1 (MX dynamin like GTPase 1)
- SURF2 (surfeit 2)
- DNAJA4 (DnaJ heat shock protein family (Hsp40) member A4)
- CRY2 (cryptochrome circadian regulator 2)
- COL9A2 (collagen type IX alpha 2 chain)
- NOL6 (nucleolar protein 6)
- PLCXD1 (phosphatidylinositol specific phospholipase C X domain containing 1)
- SMARCAL1 (SNF2 related chromatin remodeling annealing helicase 1)
- PECR (peroxisomal trans-2-enoyl-CoA reductase)
- TESK1 (testis associated actin remodelling kinase 1)
- BNC2 (basonuclin zinc finger protein 2)
- IFNA14 (interferon alpha 14)
- SHPK (sedoheptulokinase)
- SCAMP5 (secretory carrier membrane protein 5)
- GID4 (GID complex subunit 4 homolog)
- UNKL (unk like zinc finger)
- C22orf46P (chromosome 22 open reading frame 46, pseudogene)
- ARAP3 (ArfGAP with RhoGAP domain, ankyrin repeat and PH domain 3)
- EGR2 (early growth response 2)
- CA5BP1 (carbonic anhydrase 5B pseudogene 1)
- RHOB (ras homolog family member B)
- PLEKHM2 (pleckstrin homology and RUN domain containing M2)
- RBKS (ribokinase)
- TGM5 (transglutaminase 5)
- CES3 (carboxylesterase 3)
- IFT81 (intraflagellar transport 81)
- KLF2 (KLF transcription factor 2)
- LAX1 (lymphocyte transmembrane adaptor 1)
- EDC4 (enhancer of mRNA decapping 4)
- ZHX2 (zinc fingers and homeoboxes 2)
- GCNT1 (glucosaminyl (N-acetyl) transferase 1)
- ZNF76 (zinc finger protein 76)
- H2AC14 (H2A clustered histone 14)
- ZC3H3 (zinc finger CCCH-type containing 3)
- PPP1R3C (protein phosphatase 1 regulatory subunit 3C)
- TRAF1 (TNF receptor associated factor 1)
- BTBD2 (BTB domain containing 2)
- RFNG (RFNG O-fucosylpeptide 3-beta-N-acetylglucosaminyltransferase)
- DHRS3 (dehydrogenase/reductase 3)
- IL11RA (interleukin 11 receptor subunit alpha)
- ZNF37BP (zinc finger protein 37B, pseudogene)
- KCNMB3 (potassium calcium-activated channel subfamily M regulatory beta subunit 3)
- CLEC2D (C-type lectin domain family 2 member D)
- YY2 (YY2 transcription factor)
- TMEM242 (transmembrane protein 242)
- TLR8 (toll like receptor 8)
- SIGLEC15 (sialic acid binding Ig like lectin 15)
- BHLHE41 (basic helix-loop-helix family member e41)
- NKX3-2 (NK3 homeobox 2)
- LILRA6 (leukocyte immunoglobulin like receptor A6)
- SKI (SKI proto-oncogene)
- CCT6B (chaperonin containing TCP1 subunit 6B)
- LYPLA2P1 (LYPLA2 pseudogene 1)
- ITGA2 (integrin subunit alpha 2)
- ZSCAN5A (zinc finger and SCAN domain containing 5A)
- NDE1 (nudE neurodevelopment protein 1)
- STRN (striatin)
- PLS1 (plastin 1)
